acetylsalicylsalicylic acid-6778
Homo sapiens, Harmonizome dataset CMAP Signatures of Differentially Expressed Genes for Small Molecules

Set type: small molecule perturbation
Association: gene-small molecule associations by differential expression of gene following small molecule perturbation
Measurement: gene expression by microarray

Increased expression (98):
ABCC8 ACAA2 AHCYL1 BIN1 BLZF1 BTN3A3 C11orf16 CACNB2 CACNG1 CALD1 CALML3 CD52 CDHR2 CDKL1 CLCN7 CLDN17 CLEC2D COL8A1 DCTN1 DICER1 DLK2 DLX2 DNAJB12 DSTYK FLJ22184
FSCN1 GLB1L GLYR1 GREB1 H3C6 HAPLN1 HIPK2 HOXC5 HTR1E ICOSLG IFIT1 IFNA14 IGHA1 IL17RC ITGB3 JAKMIP2 KCNAB1 KCND3 KDM4C KLHL22 LPAR4 LRP12 LTB LTBP2 MAPK8IP3
MCF2L MID1 MINK1 MNDA MR1 NBL1 NCR2 NDUFAF5 NR2F1 PDLIM5 PLEKHS1 PLP1 PRDX2 PSD3 RAB3IL1 RAD51 RAI2 RAPGEF2 RETN S100A2 SCAND2P SEMA7A SERPINA7 SLC16A4 SLC2A9
SLC67A1-AS SLC6A6 SLN STRA6 STX1A TAGLN3 TASL TBX10 TBX5 TFPI TGFA TGFBR3 TJP3 TLE4 TMEM8B TMT1A TSGA10 WFDC2 ZFX ZNF277 ZNF37BP ZNF783 ZNF862

Decreased expression (95):
ABHD14A ACAD10 ACSF2 ADGRG2 AHCYL2 AKAP12 B9D2 BAG4 BCORL1 BGLAP BICRA C6orf47 CBR4 CBX8 CCDC69 CCNL2 CDK3 CGA CHD3 CILK1 CNGB3 CTSF CYP26A1 CYP2R1 DENND4A
DYRK3 ETAA1 FAAP100 FAM169A FBXL6 FBXO22 FOSL1 FSD1 FSTL3 GAREM1 GATA4 GATB GID4 GNB1L GPX2 GSTA4 H2AC14 HDAC11 HIRA IDI2-AS1 INF2 KDM5C KLHL26 LINC00115 LZTS3
MAP3K1 MAP3K6 MATK MEFV MINDY3 NCALD NCAM2 NT5E NUP62CL OPA3 OSGIN1 PCDH12 PCDHB3 PGPEP1 PIK3R2 PIM2 PLEKHA6 POLL PPP1R3C PPT2 PRSS16 R3HCC1L RALGPS1 SALL2 SHPK
SLC68A1 SLIT2 SMR3A STIM1 TICAM1 TMA16 TNFSF13 TNFSF9 TPCN1 TUBA3C UPP1 USB1 XKR8 ZBTB25 ZDHHC11 ZFP69B ZNF205 ZNF282 ZNF668 ZNF787
